Up-regulated Genes In HD Vs Control Fibroblast-Derived Neurons GSE84013
Mus musculus, Enrichr library HDSigDB Mouse 2021

Study: GSE84013
Set type: gene signatures collected for Huntington's disease research
Resource: https://www.hdinhd.org/

Genes (539):
Hecw2, Elavl4, Inpp4b, Dner, Gal3st3, Sla, Tecrl, Ankrd7, Iqcj, Cacna2d3, Prima1, Plekha6, Slc4a10, Trim9, Lipc, Kcnh5, Cdh18, Grm7, Adamts20, Kcnc2, Brinp2, Parvg, Npffr2, Grik2, Spag17,
Chgb, Unc5c, Ptger4, Lrat, Cfap61, Scara5, Elavl2, Pof1b, Adcyap1, Mlip, Upp2, Arhgdib, Cbln4, Cplx2, Dgkk, Kcnv1, Unc5a, Gria1, Fstl5, Vstm2a, Pomc, Gkn2, Chrm2, Tmem132b, Rasip1,
Ryr3, Neto1, Crh, Lgr6, Fgf5, B3gat2, Frmpd2, Epb41l3, Ptprz1, Slc38a4, Ccser1, Cldn24, Klhl13, Gucy1a1, Smpd3, Ambn, Ctnnd2, Fut9, Prss55, Trabd2b, Oprm1, Csmd3, Sema3a, Nebl, Etv1,
C1qtnf7, Ccdc150, Adrb2, Krtap8-1, Cbln2, Abi3bp, Aspdh, Dhrs2, Ak5, Angptl7, Dpp10, Tspan12, Zmiz1, Nipal2, Gdf5, Lnx1, Csrnp3, Rgmb, Klrc1, Unc79, Ermn, Cacna1g, Marchf11, Esr1, Ezhip,
Dclk2, Satl1, Tafa1, Erc1, Tox3, Clvs2, Barhl2, Nyap2, Cntn5, Gabrg1, Xkr9, Agmo, Wnk2, Gata3, Map1b, Trim55, Gpr34, Ephb1, Myh15, Lypd8, Spock3, Kctd12, Iqsec3, Gpr135, Grin3a,
Ccbe1, Hormad1, Hs6st3, Pdgfb, Ppfia2, Scn3a, Pcsk1, Elmod1, Magea6, Rgs6, Kcnc1, Ndst4, Dab1, Vtcn1, Otogl, Eya1, Disp1, Ncf2, Frmd7, Il18, Actl6b, Krtap11-1, Hoxa10, Mstn, Cdrt4,
Slc14a1, Pcdha9, Clvs1, Fgf20, Snx10, Hmgcll1, Slc24a4, Ccn5, Adcy2, Papolb, Lmx1a, Acot11, Lcp1, Tmcc3, Epha6, Lypd1, Mageb4, Chrnb2, Lrrtm4, Gabra2, Gnao1, Myot, Il7r, Tmc4, Lhfpl3,
Chst5, Rims4, Sphkap, Slc5a12, Fat4, Rxfp3, Phyhipl, L3mbtl4, Glra1, Dsc1, Lrfn2, Itga2, Zic4, Klhl31, Ksr2, Tmem71, Enpep, Cnbd1, Kcnip4, Kank4, Pik3c2g, Slitrk6, Celf4, Atp8b4, Cdh12,
B3galt1, Slc4a8, Cpne4, Epha8, Zfp57, Mei4, Psapl1, Aqp4, Cfap47, Fcer1g, Shd, Slc27a6, Cthrc1, Syt1, Mgat4a, Cdc50b, Slc22a3, Adamts19, Tenm1, Pou4f2, Serpini1, Angptl1, Mn1, Astn1, Fshr,
Ampd3, Pkib, Vwde, Dock2, C1qtnf3, Syt4, Nova1, Adcy8, Tnfsf13b, Spmip9, Nsg2, Pcdhgb4, Snca, Pah, Ttll6, Rtl9, Trib1, Lhx8, Slc35f3, Myom1, Tnfaip8l2, Otx1, Hoxd13, Kcns2, Filip1,
St6galnac5, Myct1, Nme8, Ccdc141, Evi2, Frem2, Pgbd5, Bche, Lgsn, Pcdha8, Snap91, Evx1, Thsd7a, Lingo1, Chst8, Shc3, Tyrp1, Doc2b, Gprin3, Ankrd45, Nav2, Pcdha11, Cdh9, Ndst3, Lmo3,
Grik1, Scg3, Tbr1, Hand2, Gucy1b1, Ano4, Rxfp2, Cttnbp2, Stmnd1, Rasgrp3, Unc80, Gabrb3, Ccl5, Slc15a5, Grid2, Lrfn5, Ankrd22, Dmtn, Pcdha6, Foxp2, Arhgap25, Hoxd10, Mest, Bmp5, Pcdha10,
Sorcs3, Sohlh2, Nell2, Kcnq2, Klf14, Tnr, Ano3, Cntn1, Ttc29, N4bp3, F5, Nol4, Xkr7, Kcnh7, Ptn, Cd74, Zpld1, Ppp2r2b, L1cam, Fat3, Svop, Unc13c, Muc15, Mgat4c, Kcnd2,
Robo3, Gabra1, Macrod2, Smim18, Cacnb2, Shisa9, Col9a1, Hrh2, Kcnb2, Osr1, Alpk2, Msr1, Cldn22, Naa12, Hoxa11, Il12a, Myo18b, Slitrk1, Mast4, Gria4, Glra2, Insyn2a, Itgb8, Gabrb2, Rgs7bp,
Pde3b, Ripor2, Rspo2, Ct55, Fgf13, Pla2r1, Rasgrf2, Stmn2, Atoh1, Kcna4, Ccdc178, Csmd1, Gpr141, Fgf9, Esrrg, Tshz2, Gldn, Dennd1c, Maob, Gpr158, Cdh10, Myl1, Dnah6, Hpca, Ddi1,
Stk32b, Mab21l1, Tbx5, Fut8, Gdf10, Nmbr, Bmp3, Vav3, Cox7b2, Gjd2, Morc1, Krtap7-1, Rergl, Hs3st5, Isx, Kcnma1, Ostn, Hcn1, Lrrtm1, Rgs17, Itpr2, Fign, Slc35f4, Tmem196, Hoxd11,
Pcdhac2, Sez6, Asic5, Srrm4, Atp2b2, Ryr2, Adap1, Rapgef5, Gucy1a2, Ferd3l, Olfml3, Ccdc68, Dlx5, Arpp21, Pth, Tm4sf1, Cdk15, Vnn1, Ccdc13, Robo4, Galnt13, Pcdha7, Glra3, Asxl3, Erc2,
Upb1, Myo1h, Hoxa9, Tacr3, Dlgap1, Gfra2, Wdr72, Kcnt2, Ddx43, St6galnac3, Myrip, Shisa6, Mfap4, Tns3, Lingo2, Nptxr, Kcnk1, Cadm2, Klrb1b, Kctd4, Klhl1, Spc25, Tmtc1, Nrg3, Prdm6,
Olfm3, Frk, Gpm6a, Sez6l, Gpr155, Bgn, Npy6r, Tmprss15, Xkr4, Pkia, Syt5, Samsn1, Dnah11, Adora2a, Pcsk1n, Dach1, Hhip, Kcnj9, Aff2, Rbbp8, Lrrc1, Disp3, Ccdc60, Dchs2, Npy2r,
Srgap1, Naaladl2, Chga, Dgkb, Map2, Cdh20, Mtcl1, Klhl34, Rassf9, Ppp1r1c, Vwc2l, Cyp46a1, Samd5, Scn1a, Gpsm3, Ccdc152, Robo2, Lrrc7, St18, Liph, Cplx1, Cenpf, Slc35f1, Jakmip2, Asic2,
Hoxd12, Mc4r, Vwc2, Enam, Axdnd1, Unc5d, Fgf12, Nat1, Nts, Pbk, Camkv, Pcdh11x, Ednra, St6gal2, Kcnb1, Rab3c, Epha5, Syp, Lratd1, Lipk, Tmem108, Grm1, Hsd17b13, Galnt9, Skida1,
Nkain1, Kcnn2, Gk2, Rab27b, Fgf1, Lcn9, Scg2, Gabrg2, Apod, Gria2, Cyp7b1, Adamts5, Slc26a4, Omg
